Idoxuridine_HS-578T
Homo sapiens, Harmonizome dataset Tahoe Therapeutics Tahoe 100M Perturbation Atlas

Idoxuridine perturbation in HS-578T cell line (Tahoe Therapeutics)

Set type: drug perturbation
Association: gene-drug perturbation associations by differential expression of gene following drug perturbation
Measurement: gene expression by RNA-seq

Increased expression (100):
FN1 COL6A3 AHNAK EXT1 COL1A1 TRIO PSD3 LDHA FBN1 ASPH COL5A1 ATP13A3 CDH13 PABPC1 MYH9 NDRG1 LOX APP HMGA2 PTK2 FNDC3B CANX NKAIN3 KCNMA1 HSP90B1
ASAP1 NAV2 SLC4A7 LRRFIP1 JARID2 UBR5 ZBTB20 PLOD2 SPAG9 PDE10A DOCK5 AGAP1 LAMC1 BNIP3L ERRFI1 MACF1 GBE1 GNAI3 WWTR1 SPOCK1 KMT2C TM4SF1 UBC CALU SIPA1L3
LPP DLG1 DST MICAL2 SPTBN1 AKT3 ANKRD11 RABGEF1 PICALM GRB10 LIMS1 MMAB SLC5A3 DCBLD2 USP34 ENO1 ZEB1 CTNNA1 PTPRG CLIC4 CAMTA1 FNIP1 COL1A2 ATXN1 PRELID2
PPFIBP1 PLEC MED13L FMNL2 MTDH EIF4A1 HOOK3 SMYD3 MYO10 RB1CC1 IGFBP3 ZFAND3 VMP1 RND3 NOTCH2 IQGAP1 NAV1 OGA BIRC6 RERE FAM107B ZCCHC7 HIPK2 HSP90AB1 SEC31A

Decreased expression (100):
TMSB10, MT2A, RPS8, RPL35A, FTL, RPS19, PTMA, S100A9, RPS6, RPS3, SPARC, RPL36, RPS20, RPLP2, HSP90AA1, RPL28, HMGA1, TIMP1, CYB5R3, RPLP1, TMSB4X, IER3, RPL5, RPL19, RPL37A,
B2M, RPS14, RPS2, RACK1, NAMPT, HILPDA, RPL11, RPS12, UQCRB, EEF1D, DSTN, BHLHE40, RPL18, GPX4, GAPDH, SERPINE2, S100A10, EGR1, LGALS1, RPL30, SH3BGRL3, TNFRSF10B, RPL12, RPS15, FTH1,
RPS16, HMGB1, CSF1, UBA52, DDIT4, RBFOX1, RPL13A, RPS29, EMP3, CAV1, COX4I1, OAZ1, TPM1, RPS13, RPL23, SLC39A14, SRGN, DEPP1, RPL17-C18orf32, RPL34, TIMP3, RIPK2, RPL32, PFN1, GNAI2,
RPS21, ATP5F1E, PPDPF, RPS5, CXCL3, CXCL8, DRAP1, RPS11, TOMM7, RPL9, RPL15, COX6C, UQCRQ, COX6B1, CADM1, RPL38, RPL14, RNASE1, KIAA1217, YBX1, RPL7A, CD70, ISG15, GSTP1, RPL27
